# CLDN12

Organism: Homo sapiens
Source: CM4AI KOLF21J CRISPRi Gene Perturbation Atlas, Harmonizome

Up-regulated genes (237):
HBZ, MYL3, CYRIB, PTGS1, FOXC2, CYBB, APOC4, TRADD, SLC4A1, TMEM222, CSF2, GNLY, NUTM2D, IL17D, CEP192, BDKRB1, DNAAF11, KCNJ5, OPN5, UTS2B, PPP1R2, FOXI2, APOBEC3A, GBA3, PSG6,
EFCAB11, SLC9C2, SPATA31H1, GSTA5, AKR1D1, FGF7, ZPBP, MTMR6, S100A1, PTPN21, SMIM32, GAGE10, SH3TC1, GCM1, SMIM47, MUC17, PENK, LSP1, TTC9B, NT5DC4, NEURL4, NANOS2, AVPR1A, NANOS3, MFHAS1,
OTUD6A, PIWIL1, ZNF566, MYBPC3, THAP9, MID1, ANKRD22, SIX6, DDX20, KCNE2, RGN, ACKR2, MBTPS1, CYP1A2, PNOC, SLC9A2, TCF20, FBXO25, NCAM2, TRIM17, STARD9, COXFA4L3, LGI1, LRIT3, CHAT,
B2M, MIA, CD3E, CLDN34, CLDN14, GJB5, SERPINA10, SLC12A3, TRIB1, ODAPH, GLT6D1, GRAP2, PAM, UNC93A, CSH2, PCDHGB4, PHF7, PINLYP, VAPA, CFAP99, NDUFAF5, LONRF3, LRRC63, RLN3, DNASE1L2,
SETSIP, LSM4, TBX18, MYOZ2, ACAA1, FAM240A, SCPPPQ1, WNT8B, NKX2-6, CCDC83, GPC1, RILP, NTRK2, KCNK15, MTERF2, SPDEF, CLCNKB, EPB42, HES3, VNN2, ARPC4, RRAGA, TAS2R46, TAF7L, HMX3,
NPBWR1, EXO5, CHST10, CCR3, GREM1, LST1, CYP2R1, ARHGAP9, SMIM20, GADL1, TMEM87A, CYP2C9, STX1B, VCX3A, LY6G6D, NPAP1, TAF1L, SPDYE11, PCDHB12, ZC3H11B, RNF152, ZFC3H1, SPNS3, NAGS, EZHIP,
CIROZ, TMEM212, CMPK2, PTK6, OPRL1, LASP1, CDSN, CYP4B1, MRC1, GNAT3, PTGFR, CFLAR, ZNF831, ASB15, PTH, GALP, GBE1, PNMA5, HKDC1, GPT, PPTC7, GFRAL, SMARCA4, NTRK1, SPINK6,
DCAF8L2, CFAP47, RTL5, CNGB1, TM4SF5, RNASE9, TMEM132D, EVPLL, BTNL9, NXPE2, ASTL, DLEC1, PRR22, S100A5, CGAS, MIP, FAM25C, NRDE2, TMEM123, RHBDF1, CCL5, MORC1, PDE7B, MS4A6E, H2BK1,
LOXL4, PHGR1, CAPN13, IL22RA1, SLC35F6, PRSS55, BRDT, GNA15, TMEM263, BTNL2, CEACAM8, CD3D, ASXL2, PTPRM, PIK3CG, ZMYND10, ISX, TNFRSF19, IL23R, OR1C1, C22orf31, SH2D1B, ZNF679, MAFF, DCLRE1B,
MAPK11, ADORA3, EEF1AKMT3, KLK15, FAM209A, UBL4B, LIX1, SMIM9, TSSK1B, HPR, MAS1, RIMBP3C
